# ERG (DataSet_01_316)

Organism: Homo sapiens
Source: KnockTF
Method: differential expression after knockdown or knockout of a transcription factor or cofactor; direction is not given

Most changed genes, in the source's order (500):
IFI27 HELZ2 GADD45A CDKN1A GDF15 PPP1R15A RSAD2 S100A9 IFI6 EPDR1 TGFBI MX1 STAT1 IFIT1 CENPV PARP12 ISG20 VTN PCSK9 DKK1 OAS1 SAMD9 MFAP5 CRTAP ADM
STAT2 RND3 TXNIP ISG15 PODXL KLF6 S100A8 H2AC19 SIGMAR1 IFIH1 TACC1 RAB26 IFITM1 REEP5 JUN SAT1 SLC15A3 USP18 CALU TMEM123 H2AC18 ABCG2 CFB ACTA2 IFI35
H2BC5 KDELR1 H2AC20 SNORA12 TUFT1 ANKRD1 ATF3 ARID3A TLE6 PRSS23 DDIT3 DUSP1 STRA13 RHOBTB3 TMEM97 IFI44L FERMT2 IFI16 IL6 PLSCR1 GLRX WWC1 DDX60L DPAGT1 IFIT2
IRF9 TMEM43 UPP1 PARP9 CHPT1 LRRC14 MAMDC2 RIGI BCAR3 RAB32 IFIT3 H2BC12 SH3PXD2A LCLAT1 NNMT H2AC6 OLFML2A AEN MYLK3 C1S PARP10 TRIM21 BICRA H1-2 EML4
SNORD46 PEA15 CREG1 MBD6 SLC38A1 CCN1 TMED3 LANCL1 PLLP SERPINB5 TYMS CEBPB TPP1 PLAAT4 E2F2 PTGES IFI44 COLGALT1 HADH CITED2 PABIR2 RHOB TMED1 GOLM1 NPC1
PHLDA3 SDHD SLC43A3 CRYZ PCYOX1 SLC1A3 ITGB1 PRRG1 CDH10 GINS2 CYBRD1 TMED10 ATP6V1A DUSP5 CXXC5 MT1X KRT16 PTDSS1 RNY4 PHF11 SF3A2 SOD2 VPS37C SLC44A2 TDRD7
GPER1 CERCAM PAQR4 GCGR WFDC1 SLC25A1 SERBP1 IRF1 RBCK1 GDE1 FOXRED2 CENPF LMTK3 RRM2 MYADM LMAN1 DAZAP2 COL15A1 CEBPD BMP2 MIDN SLC37A4 CTSC LTA4H GPAA1
OAS3 SLC15A4 ZDHHC16 TSPAN3 SMARCC1 GLCE TRIP13 INO80 ERMP1 PCOLCE2 LYPD3 OAF NELFCD SNAP25 GPM6B SP110 SNHG5 CKAP4 MAN2A1 PRNP PLEKHM2 KRT17 TOM1 WDR25 EMP1
WFDC21P PANX2 ZNF746 DCBLD2 PPT1 C4BPA CMTM6 IER5 TUBB BSG SLC16A9 ELOVL5 STYXL1 BTG1 NEMP1 KLF4 FBXO21 LAP3 TFRC HPD CITED4 AIF1L PHLDA1 PHB2 HYAL1
TIMM17B AHNAK2 SNORD68 XYLT2 CYP2S1 H2BC21 PELO HEG1 ZNF622 FKBP9P1 SORT1 FAM234A PLAAT2 NIBAN1 MRPS27 TBC1D2 HACD2 MSLN ANKRD46 ARL6IP5 SNUPN LRP8 XAF1 PHGDH AKR1B1
SH3GLB1 SERTAD1 MGP SYPL1 MCM6 ATP8B4 JUNB MX2 FGFRL1 IGFBP6 ZYX ADAM10 GLB1 MICA PPP2CA H4C3 HSPB8 XBP1 PALM NRBP2 MVP HSPA5 AGPAT5 HPDL PDE3B
PLK2 EXTL2 H4C8 ARHGEF3 MC1R PLOD3 SCARB1 SLC29A2 TMEM140 USP36 QSOX2 CHIC2 SMAD6 CTSZ FGFBP1 CCNE2 RPL6 FOSL1 AKIRIN2 NKD2 PAICS TMEM14A ZFYVE26 GTF2B CDCA3
RCN2 DSC2 PRSS21 SAMD11 MZF1 ACLY MCM3 ITPR1 SORBS2 POGLUT3 KLF2 KIAA2013 CLDND2 RIOK2 EIF2AK2 ZNF217 ARID5B NABP1 RPL29 OTULINL RP9 CHMP5 STX3 BCL3 LAMB1
GSTK1 TENT5B SLC5A6 UGCG EBP AVPI1 SOAT1 SEC11A FGFR3 PTP4A2 PMAIP1 SACK1A FGF2 PEG10 CKB TXNDC12 CLDN1 SPAG9 RCAN1 MCL1 ARCN1 CMBL BCL2L13 TTLL12 UBE2H
UBAC1 CDCA7 CYP11A1 TAP1 LYRM7 PKN2 PSG4 STK26 C1R ELOVL6 PDCD10 BAG3 ZNF787 SCNN1A HKDC1 H2AJ SLC25A10 EIF4A2 SRGN MT1A SPRYD3 RSRC2 ANKRA2 PHLDB2 NOCT
TBC1D9 MED8 SLC29A1 SLC31A1 SHMT2 MATN2 REEP1 POLR3C RNASET2 PYM1 UIMC1 RCN1 ARL5A H1-0 TOMM20 TRIML2 RNF150 KLHL3 MRI1 CS TRIM56 REC8 THOC7 GPKOW TNFAIP3
DUSP16 AFF4 TUBA4A KIAA1671 SIK1 KRT34 NUP210 PIGN RBM42 PXDN POLA1 HLA-DMA CANT1 CNPY3 NKRF TRIB1 ZNFX1 ALDH18A1 BABAM2 BRINP3 SCARA3 ITPKA NFX1 LEPROTL1 ERO1A
ATP11C PIGU PKMYT1 HTRA1 NRG4 DUSP8 RRP12 ZNF319 CD55 DDR1 SERPINB3 TRIM16L RBM22 TSPAN9 SBNO2 PODXL2 PHB1 RPL22 OSBP2 HRK NFIA RPRD1A IFNGR1 NCOR2 ACKR3
OSMR FANCD2 MT2A SNRK PPP3CC NFKBIZ CRIP2 RAB8B TLCD1 SLC33A2 ATL3 PIK3R2 SAMD9L CSPG4 TYMP MET GFPT1 LIMA1 SPRY2 ABHD14A AKR7A2 PTGFRN SHISA5 DNAJB2 SLC16A6
NIPSNAP1 PYCR2 GNS NBPF10 TSSC4 CRIM1 GAS1 ASB9 MAN2B2 ATP9A RPS12 ABCC4 OGFR SULF1 CLDN12 CEMIP KHSRP PIM1 PRRG2 ATP6V1G1 RNF31 SSH2 SKP1 C2CD2 FZD4
